Organism: Homo sapiens
Source: Harmonizome dataset NIBR DRUG-seq U2OS MoA Box Gene Expression Profiles
Set type: drug perturbation
Association: gene-drug perturbation associations by differential expression of gene following drug perturbation
Measurement: gene expression by RNA-seq

Increased expression (428):
GPX1, TIMP1, ATP6V0B, CDPF1, ISG15, GDF15, KISS1, PHLDA2, TREM2, PLK3, FDXR, ESM1, PRR9, PHPT1, TM4SF1, GAST, HRNR, CLTB, CIB1, NECTIN4, SPNS1, LINC02762, SPHK1, KRT34, SLAMF9,
KRT15, CST3, RPS27L, KRTAP3-1, SUGCT, PLXNB2, SMIM29, INSL4, GSTP1, PHLDA3, MIMS2, LCE1C, C1orf122, ETV4, HDAC5, SELENOM, GALE, LCE1E, C11orf24, SERTAD1, ZNF593, LY6E, GPNMB, SERINC2, NOP53,
BEX2, CSNK1E, CTSB, MAFF, LGALS7B, KRT18, FOXD1, TMEM134, SACK1H, PPY, SCAND1, UPP1, SHC1, FST, HMGA1, CD59, ADRM1, ISG20, SYTL1, SCG5, AUP1, SLC52A1, SLC52A2, IDH2, SHISA5,
MAPKAPK3, SMAGP, DUS1L, REX1BD, GABARAPL1, FLYWCH1, NUDT8, AREG, PPP1R15A, S100A6, PTRH1, ETNK2, YPEL3, CCL3, CLEC11A, EI24, IL11, SMOX, IL24, DGCR6L, SLC48A1, MAP2K3, IER3, SRMS, HGS,
LTBR, CYB5R3, CSRP1, NPM3, OSBP2, TMEM147, MPG, KRTAP2-3, ATG16L2, IFITM3, PLEC, COPRS, TSPO, LY6K, IFITM2, RPL18A, FOSL1, TMEM171, SPINK1, LRP10, CD3D, PGF, TMOD1, ERCC1, FRMD8,
APOBEC3C, PADI4, RHOF, YDJC, HLA-E, IFIT3, CRYAB, TBC1D2, PLLP, LAMA1, SQSTM1, RPL28, BAX, SLC25A19, GSDMD, CCL3L1, ATF3, LRATD1, RPL37A, FHL2, FBXW5, CEBPD, GOLT1A, GRHL3, SH3BGRL3,
APOBEC3B, CATSPER1, IFI27L2, NINJ1, MRPL41, SHF, STARD10, UBE2QL1, UBA52, TGM2, MAFK, OLFM1, NR4A1, LRRC8A, MUC12, SLC25A45, NKX2-5, HMOX2, EEF1D, SLC30A3, RPS5, FOXO4, TRAF4, SEC14L2, PHACTR3,
LAGE3, GNG4, IRAK1, XDH, COL17A1, GAMT, MCL1, MAMDC4, KIFC3, GLRX, OAF, GRN, TAF10, KRT17, TSPAN1, TRPV2, FRAT2, ATP6V1F, KLHL21, KCNF1, LAPTM5, ABHD14A-ACY1, AVPI1, KCNC4, NNMT,
DGAT1, MDGA1, LPXN, PDLIM4, RNPS1, MFGE8, EFNB1, TP53I3, YIF1A, RABGGTA, SAC3D1, RAPGEF3, RIPOR1, DNMBP, KRT6A, EEF1AKMT4, ZBED2, CREB3L4, AGTRAP, WDR45, EXOSC4, AOX1, MRPL49, PRAF2, FKBP1A,
LMNA, ENHO, TTC9B, SYN1, STARD3, CD44, GJB3, MADD, TIMP2, TMEM190, RHOC, STOM, RELT, GPAA1, CLMB, TMBIM1, CYP4F3, PTGES, DUSP7, THNSL2, FUCA1, CCN2, DDX41, ACADS, INPP1,
DCXR, BCL2A1, ARRDC1, TEX264, RPS21, MINK1, ADAM15, NSG1, DUSP5, AEN, VGF, DRAXIN, LRFN4, DDB2, CAMK2N1, TAX1BP3, RPS2, ABCA3, RPP21, RPS19, NOP10, MFAP5, PGLS, CCNO, OGFR,
DHRS3, KLF16, ARRDC2, MDH2, MMP3, BLCAP, SEC61A1, TMCC2, INO80B, TOM1, TNS4, PTPRU, LETM2, GNG11, NLRP3, UCK1, PSMG3, RHBDD2, MYDGF, MYL2, RNF114, NPTXR, SERF2, TMEM160, SIGLEC15,
PTPRN, BIK, CCND3, FAHD2B, ESRRA, FDX2, C11orf86, SLC12A4, TMEM158, GABRD, RRP9, GNPDA1, RPS19BP1, CD40, CKB, RIN1, DMBT1, CD82, TBC1D2B, CSNK2B, VGLL3, EMILIN2, RPS15, DVL1, ALPL,
TOLLIP, MARVELD1, SMIM13, PIDD1, ORAI3, CD55, ERFE, CST2, NPDC1, REEP5, UNC5B, STX1A, MIF4GD, ADPRHL1, NDUFAF8, CYGB, DPYSL4, APEX2, SPRED3, CCS, OASL, ZMPSTE24, FAAP20, GSTO1, HAPLN3,
PRICKLE1, HS1BP3, PITPNM1, ZNF853, ITM2C, FOLR3, MRPS34, ARFGAP1, IFFO1, GPSM1, HINT2, CPNE2, DCDC2C, FAM50A, THEM6, NRIP3, ARC, EPHA2, MVP, EGFL7, SLC4A3, MYBPHL, TCIRG1, MT1H, ZNF792,
GRIK5, SYTL3, FAM86B1, C12orf57, SAA2, RDH10, LSR, EMP3, LAMTOR1, TEAD4, OPCML, CD68, B3GAT3, TMEM250, GRINA, SSR4, VPS51, CACNA2D4, RHBDF2, RELA, RFNG, BTG2, MZT2A, CXorf49B, PPP1R16A,
PIGQ, PPM1F, BBC3, TUBG1, SLC7A8, DNAH17, IFI30, CMBL, MCRIP1, NKX3-2, COQ8A, MYH16, ORAI1, CARD19, METTL26, TMEM150A, SH2D5, SBNO2, DNLZ, FAM167A, ALOXE3, UBXN6, TMEM59L, SERINC3, MEPCE,
NR4A3, GUK1, ZNF114

Decreased expression (550):
DHRS2, TPM1, TMSB4X, CLPTM1L, ANXA2, RBM3, TUBB, FSTL1, COG5, TAGLN, SERPINH1, HNRNPA2B1, BABAM2, HAPLN1, CMSS1, PCLO, HSPB1, ACTG1, GNB1, TFDP1, HDGF, FLOT1, PSRC1, HNRNPD, EXT1,
HNRNPA1, ANXA10, SPARC, PGK1, YBX1, TMEM37, TRIM16, CSDE1, CDK14, KRT80, NCOR1, CDK4, KIF11, PCBP2, HNRNPM, MCM3, ZKSCAN2, STMN1, AKT3, KTN1, ID1, RBM14-RBM4, POTEF, MYH9, SMC4,
GXYLT2, GLS2, SIPA1L1, APBB2, COL8A1, PDIA6, EDN2, THY1, CDC42, DTYMK, CDC25C, MAGED1, RHOA, XRCC6, RPL5, GPC6, LPP, SMAD6, MYL9, HSP90AB1, HCFC1R1, ANP32B, LMCD1, ILF2, FAF1,
NF2, SRSF3, GADD45B, CALR, USP34, TRAPPC9, PPP1CC, KRT10, GMDS, WNT11, PER3, CXCL14, KREMEN2, RARRES2, LSM5, CDH13, SDK1, DCBLD2, MTUS1, CBX3, MAP1B, PTPRG, CENPF, FTO, PKIG,
NPM1, STRA6, OXCT1, SUMO2, FZD2, SKA2, MCM6, RRM2, EXOC4, CNN3, ENO1, PDLIM1, LOXL4, RBFOX2, NFIB, TUSC3, CREB3L1, PLCXD1, PCLAF, PMEPA1, VIM, EIF3H, KPNB1, ANO10, PRKDC,
RBBP4, USP22, TBC1D5, CLASP1, TMEM255A, HNRNPH1, MRPL48, TGFB2, CTNNA1, ZNF16, APEX1, CHCHD3, RAB7B, BIRC5, CCT5, RBMS3, SPATS2L, POFUT4, KIF20A, CNOT1, NONO, UBE2L3, WNT6, TMEM271, PFDN1,
LOXL1, PLPP4, ERH, ERLIN1, PARD3, GINS2, EDIL3, KPNA3, TPT1, PTMA, SND1, RHOBTB3, MORF4L1, C2orf42, ATF6, SRSF9, ACKR3, GALNT2, MCM7, CLCN3, GPC4, HNRNPR, DYM, NCAM1, TMED10,
MTHFD1L, MRPL33, SUN2, LYRM4, SNRPC, AP1M2, STAC, IMPA2, HNRNPDL, GBE1, NTM, TRIM44, TSEN15, HSD17B4, ARL17B, SRSF2, ZFAND3, HERC2, STX18, TFCP2, BIRC7, WDR76, SCD, PDXDC1, MGST3,
CYCS, MAP3K20, SMYD2, TM2D3, IMMT, CENPL, TMEM14B, SFPQ, C1orf198, RCAN2, RTCB, PHGDH, RAI1, SH3BGRL, CDK6, PIGM, CDH4, NDRG3, MDK, RAN, VMP1, EIF4G2, TRIP13, EPHB2, PXMP2,
CFH, KRT75, ITGB1BP1, TMED9, UBE3C, DYNLL1, CYFIP1, DBN1, CCT3, FTL, NDUFAF2, ATP5PB, ERBIN, PAFAH1B3, TPM4, CDC50A, RNASE3, RPL34, HNRNPC, CALU, MN1, COL16A1, NAP1L1, TMEM123, IPO9,
ATF7IP, HDLBP, ENAH, ST13, UBE2E2, SMIM7, TATDN1, GNAS, TRIO, SNRPG, COL1A1, MKI67, CDCA8, DROSHA, DEPDC1, PRAME, HNRNPF, PTGES3, OIP5, SHISA9, DUT, KIF23, DAG1, HEATR1, NEK2,
CALN1, RPL23A, GSTM4, SRSF1, WASHC3, FBN2, CPA4, ANAPC15, DIAPH3, NEDD8, BMP4, TMEM45A, ILF3, SF3B6, CCDC9B, XRCC5, CDC20, ZNF280D, LCTL, CNPY4, AAGAB, NME7, DDX1, FUT8, TK1,
SH3RF3, SF3B3, PTPRM, MFAP3L, COMMD1, TPI1, ZNF207, SLC7A11, CASK, LIAS, MRI1, RPL9, SLC39A11, ZXDB, ABCB8, PIK3R3, S100A10, OGA, NSA2, UMAD1, ASXL1, FOXN3, PAICS, WWC2, PAPOLA,
TUBGCP3, XPO1, HNRNPUL1, DYSF, TPX2, WASHC5, CCT6A, FARP1, TOP2A, BNIP3L, MAGT1, ACBD6, PRDX1, ELAVL1, TEF, MXRA8, MAB21L4, KNSTRN, FKBP3, TCERG1, ARL6IP1, MCUR1, RPTOR, DARS2, CYB5A,
GSK3B, FKBP9, NFIL3, DNAJB1, FDFT1, MICU1, RBM17, ARID1A, ORC3, CDKN3, SGCE, MVK, HNRNPAB, CAPZB, TYMS, BEST1, COA1, RNF2, MYH10, CARD16, WDR70, ASAP1, TIMM8B, RASSF4, SET,
ATP5F1E, AHNAK, S100PBP, PIF1, NME4, PKP4, RPS27A, ATM, E2F2, HSF2, RPL7, CPNE1, TARDBP, PIGX, CAMK2D, MED6, RPS20, TENM2, GALNT15, DDX5, CERS6, TAFA5, ZNF83, ACSL3, CENPE,
CTSC, DRC11, MAGEA3, RPL12, SNRNP40, CALB2, PALLD, PAQR4, XAGE1A, TRERF1, CCDC167, AURKA, LIN52, PWWP2A, DCTN3, FNDC3B, PLK1, BCCIP, TTYH1, PPP4R3B, WARS2, PTK2, CBX1, CCBE1, TCF12,
DHX9, ANKRD27, PDLIM2, HNRNPA3, NREP, MELK, ERC1, EPB41L2, EDARADD, EIF3I, CANX, ZNF609, HSH2D, PPP1R10, STAU1, PRDX3, SCPEP1, BICD1, TJP1, ASDURF, ASS1, EFNA3, CUL3, CDC7, UBE2E3,
ABLIM1, STYX, DKC1, QTMAN, GGNBP2, SHOC1, NPPB, B4GALT4, PTCH1, UPF3B, G2E3, ALDH9A1, UVRAG, TIMP3, ACO1, CLSTN1, ATP5F1A, KIF13A, CCNY, LACTB, RPS12, AKIP1, RPL6, CLIC3, REPIN1,
DEK, CDCA3, RPL27A, KPNA1, SLC12A7, PARL, STAU2, GDI2, PCDH17, LRRC20, CARHSP1, LEF1, OSTC, CDC42BPA, DCAF1, RTF2, URGCP-MRPS24, CCNB1, CALM1, COPA, ANTXR1, ZNF407, ZBED5, CECR2, CAV1,
SCAF8, RTN4, PITPNM3, CDKN1B, EIF3L, FRMD5, CCDC126, L3HYPDH, POLR1A, MTOR, YWHAZ, TRA2B, L1CAM, SDC2, SLC44A2, TBCD, SVBP, KHDRBS1, MBOAT2, LPIN1, ALCAM, GTF2F2, NMT2, WNK1, CLU,
RAB2A, TTLL10, HMGB1, SUCLG2, POLK, EHBP1, CKAP4, PTPN14, NPTN, GPX8, ST6GALNAC6, ERGIC2, SLC30A6, RAB26, LARP6, NCK2, BCAS3, NBAS, SOX12, NFKBIA, MSH6, ANKFY1, SSBP2, NFE2, FUNDC2

Gene set: AE-14-NN26_10uM
Dose=10uM, Irinotecan, DNA Topoisomerase I Inhibitors targeting TOP1 (Novartis, 60838)
Link: https://pubchem.ncbi.nlm.nih.gov/compound/60838
